# OTS514_NCI-H1792

Organism: Homo sapiens
Source: Harmonizome dataset Tahoe Therapeutics Tahoe 100M Perturbation Atlas
Set type: drug perturbation
Association: gene-drug perturbation associations by differential expression of gene following drug perturbation
Measurement: gene expression by RNA-seq

OTS514 perturbation in NCI-H1792 cell line (Tahoe Therapeutics)

Increased expression (100):
SDK1 MAGI2 ITPR1 CAMK1D NAV2 AGAP1 CDH13 IFI44L NRP1 GLCCI1 MTSS1 MAML3 GPRC5A ANTXR2 GREB1L NPAS2 GBE1 HIVEP2 HMGA2 SMAD3 FAM20C EEF1G PITPNC1 GALNT18 KCNMA1
EXT1 EFNA5 PTK2 INTS6 SLC5A3 ANXA10 P4HB MAP4K4 SIPA1L1 ABTB2 SEPTIN9 HSP90AA1 CLMP LDHA EPS8 EEF2 PKM LOX SEMA3C LOXL2 ZNF638 DOCK5 NHS APBB2 LHFPL2
PLOD2 NHSL1 SH3RF3 PMEPA1 EGFR EDIL3 GAREM1 ASPH PODXL WLS HMGA1 SVIL PRKCA ZFHX3 SRGAP1 TCF7L2 ZNF804A DHRS3 ANKRD17 ADAMTS14 TRIOBP RARB EIF2AK2 CTBP2 ZC3HAV1
ARHGAP22 EFCAB13 TGM2 MYC ATF7 RASAL2 NRG1 NLK DIP2C TRIM25 CCSER1 SLC4A7 CUX1 FER CACNA2D3 HDAC4 ARHGAP17 RNF213 NCOR2 RFFL PTPRB PRH1 ANKRD28 LPP SLC2A13

Decreased expression (100):
NAMPT CXCL8 TMSB10 GAPDH ELL2 RBM39 VIM HSP90B1 GOLGA4 CD44 LRRFIP1 KDM2A HIF1A HSPA5 PTMA EGR1 IER3 FTL NCOA7 ZMYND8 AKAP12 ITGB1 CANX NPC1 SYAP1
CD55 HSP90AB1 PTGS2 KDM3A PDE4D SOD2 CSGALNACT1 OGA FAM13A COXFA4L3 OSMR ABL2 KYNU PJA2 SPAG9 SLC38A1 PALM2AKAP2 TNNC1 UBR5 DDIT3 SBF2 CTNND1 VCL ZEB2 YME1L1
ABCA1 RIOK3 AFF4 TMSB4X S100A10 AKAP9 ERRFI1 CXCL5 TFPI2 NFKBIZ RAB27B BASP1 CNOT2 NIPBL PID1 MAP3K2 HEG1 ARF4 SERPINE1 ETV6 VMP1 KMT2C KLF7 FBXL13 ZBTB20
KLF6 TAX1BP1 PRKCSH ABI1 LMAN1 RAB1A WDR45B UBA6 RB1CC1 TMEM87A EIF1 KPNB1 SPRED2 ATP13A3 NR3C1 BRAF TPM4 CDK17 MAP3K5 NPEPPS GLIPR1 EZR AHNAK LTN1 NEDD4L
